Organism: Homo sapiens
Source: Harmonizome dataset Tahoe Therapeutics Tahoe 100M Perturbation Atlas
Set type: drug perturbation
Association: gene-drug perturbation associations by differential expression of gene following drug perturbation
Measurement: gene expression by RNA-seq

Increased expression (100):
HSP90B1 MCL1 NFKBIA IGFBP3 DDX60 DHRS3 RPL11 MYCBP2 RPS24 EGFR ZMYND8 FAT1 RAPGEF6 PIK3C2A LAMB3 IRAK2 ATP1B1 EIF1 TPI1 H1-0 PHF3 HLA-A CXCL3 SLMAP DCBLD2
AGO3 TRIO ABTB2 SCAF11 CHST15 CDC42BPA FOXO3 SERBP1 HSP90AB1 CFLAR SLTM ZCCHC7 MAP4K4 SEC24A SMAD3 EIF3E VPS13B MON2 PACSIN2 B4GALT5 CTBP2 RAB10 COG5 KANSL1 APLP2
SHOC2 GPHN SMURF1 EZR MKLN1 ASH1L STAG2 TXNRD1 PCBP2 NEBL USP34 BBX HERC4 TCF7L2 RIOK3 GSK3B DSTN RNF145 KTN1 KMT2E MYH9 CCNL1 GOLGA4 RSF1 BTBD9
CD55 MAP3K2 DDX17 RBM25 SQSTM1 RALGAPA2 KYNU EPS8 NPM1 PUM2 AKAP13 HNRNPU RPL23 PRELID2 DYRK1A PPP2R2A MARK3 DDIT4 RTN4 HSP90AA1 POTEF MARCHF6 RAD51B KRT17 CD46

Decreased expression (100):
- PDE4D (phosphodiesterase 4D)
- FN1 (fibronectin 1)
- MYO1E (myosin IE)
- GAPDH (glyceraldehyde-3-phosphate dehydrogenase)
- CEMIP (cell migration inducing hyaluronidase 1)
- ATP2C2 (ATPase secretory pathway Ca2+ transporting 2)
- NAMPT (nicotinamide phosphoribosyltransferase)
- ITGA2 (integrin subunit alpha 2)
- COL6A3 (collagen type VI alpha 3 chain)
- SAMD4A (sterile alpha motif domain containing 4A)
- VIM (vimentin)
- LIMCH1 (LIM and calponin homology domains 1)
- ELL2 (elongation factor for RNA polymerase II 2)
- NEDD4L (NEDD4 like E3 ubiquitin protein ligase)
- PTPRM (protein tyrosine phosphatase receptor type M)
- FNDC3B (fibronectin type III domain containing 3B)
- PTPN12 (protein tyrosine phosphatase non-receptor type 12)
- ADGRB3 (adhesion G protein-coupled receptor B3)
- ADAMTS6 (ADAM metallopeptidase with thrombospondin type 1 motif 6)
- MAML3 (mastermind like transcriptional coactivator 3)
- PLAUR (plasminogen activator, urokinase receptor)
- PITPNC1 (phosphatidylinositol transfer protein cytoplasmic 1)
- AGAP1 (ArfGAP with GTPase domain, ankyrin repeat and PH domain 1)
- SIPA1L1 (signal induced proliferation associated 1 like 1)
- SEMA3C (semaphorin 3C)
- EFNA5 (ephrin A5)
- ERRFI1 (ERBB receptor feedback inhibitor 1)
- MXD1 (MAX dimerization protein 1)
- WARS1 (tryptophanyl-tRNA synthetase 1)
- RBM47 (RNA binding motif protein 47)
- TM4SF1 (transmembrane 4 L six family member 1)
- ANKRD12 (ankyrin repeat domain 12)
- PARD3 (par-3 family cell polarity regulator)
- MYO10 (myosin X)
- SLC24A3 (solute carrier family 24 member 3)
- WSB1 (WD repeat and SOCS box containing 1)
- ABHD17C (abhydrolase domain containing 17C, depalmitoylase)
- NIPBL (NIPBL cohesin loading factor)
- MMP1 (matrix metallopeptidase 1)
- MGAT5 (alpha-1,6-mannosylglycoprotein 6-beta-N-acetylglucosaminyltransferase)
- ZSWIM6 (zinc finger SWIM-type containing 6)
- DSCAM (DS cell adhesion molecule)
- SLC5A3 (solute carrier family 5 member 3)
- INPP4B (inositol polyphosphate-4-phosphatase type II B)
- RBM39 (RNA binding motif protein 39)
- DST (dystonin)
- MAML2 (mastermind like transcriptional coactivator 2)
- CEACAM5 (CEA cell adhesion molecule 5)
- APBB2 (amyloid beta precursor protein binding family B member 2)
- SHB (SH2 domain containing adaptor protein B)
- BRIP1 (BRCA1 interacting DNA helicase 1)
- ERO1A (endoplasmic reticulum oxidoreductase 1 alpha)
- MMAB (metabolism of cobalamin associated B)
- RBPJ (recombination signal binding protein for immunoglobulin kappa J region)
- PDE3A (phosphodiesterase 3A)
- LRRFIP1 (LRR binding FLII interacting protein 1)
- FAM13A (family with sequence similarity 13 member A)
- NPEPPS (aminopeptidase puromycin sensitive)
- SEC31A (SEC31 homolog A, COPII component)
- ANTXR2 (ANTXR cell adhesion molecule 2)
- CD44 (CD44 molecule (IN blood group))
- ERBIN (erbb2 interacting protein)
- ASAP1 (ArfGAP with SH3 domain, ankyrin repeat and PH domain 1)
- RAB7A (RAB7A, member RAS oncogene family)
- FER (FER tyrosine kinase)
- GPC6 (glypican 6)
- CLTC (clathrin heavy chain)
- SACK1A (scaffolding CK1 anchoring protein A)
- ATP13A3 (ATPase 13A3)
- ABI3BP (ABI family member 3 binding protein)
- RORA (RAR related orphan receptor A)
- NBEAL1 (neurobeachin like 1)
- RASA2 (RAS p21 protein activator 2)
- BZW1 (basic leucine zipper and W2 domains 1)
- ASPH (aspartate beta-hydroxylase)
- NFAT5 (nuclear factor of activated T cells 5)
- ARHGAP12 (Rho GTPase activating protein 12)
- AHNAK (AHNAK nucleoprotein)
- TEAD1 (TEA domain transcription factor 1)
- GLS2 (glutaminase 2)
- ATOSA (atos homolog A)
- FRMD5 (FERM domain containing 5)
- VMP1 (vacuole membrane protein 1)
- WASF2 (WASP family member 2)
- JMJD1C (jumonji domain containing 1C)
- YWHAZ (tyrosine 3-monooxygenase/tryptophan 5-monooxygenase activation protein zeta)
- PPP6R3 (protein phosphatase 6 regulatory subunit 3)
- PLOD2 (procollagen-lysine,2-oxoglutarate 5-dioxygenase 2)
- FTL (ferritin light chain)
- PTK2 (protein tyrosine kinase 2)
- CSNK1A1 (casein kinase 1 alpha 1)
- TJP1 (tight junction protein 1)
- TAS2R14 (taste 2 receptor member 14)
- STAU1 (staufen double-stranded RNA binding protein 1)
- LPP (LIM domain containing preferred translocation partner in lipoma)
- PKM (pyruvate kinase M1/2)
- ZBTB20 (zinc finger and BTB domain containing 20)
- HMGA2 (high mobility group AT-hook 2)
- NABP1 (nucleic acid binding protein 1)
- TRPC4AP (transient receptor potential cation channel subfamily C member 4 associated protein)

Gene list: Imiquimod (hydrochloride)_NCI-H2122
Imiquimod (hydrochloride) perturbation in NCI-H2122 cell line (Tahoe Therapeutics)
